STAT3 (DataSet_03_465)
Homo sapiens, KnockTF

Method: differential expression after knockdown or knockout of a transcription factor or cofactor; direction is not given

Most changed genes, in the source's order (499):
SLC12A3, RCAN2, FMOD, PELI2, ALPI, KLHL4, FOLH1, MAMDC2, NMB, DPYSL3, NRXN1, SNCAIP, FZD10, ADAMTS6, PWP2, SLC2A3, CACNG6, LAMA4, KRT4, ZNF595, MAPK4, MUC13, PAGE1, NMNAT2, UCA1,
BCAT1, RNF43, AKR1C4, WFDC1, GEM, PLA2G3, TDRD9, PAPPA, PDE7B, BAIAP2L2, MYO15B, FCGRT, ENG, MAGEA11, CD33, MAGED1, FOXD1, ALPK2, CATSPER1, SOX6, ITIH5, MDH1B, S1PR4, SPINK1, AFAP1L2,
MAGEA2B, DDN, FGF7, HSD17B13, RGS17, CDH12, PLB1, NIPAL2, CD163L1, ELN, CA13, GLYATL3, HAR1B, GRIP2, AKR1C1, TNIK, HNF4G, ELOVL2, GPR162, EVX1, PCDHB8, KCNH5, IL34, CYP4F11, NOXO1,
CAMK2A, MAGEA9, GALNT9, TMOD2, SYT11, B4GALNT3, NKD1, IFI44L, GKN2, CTSS, ZBTB22, POF1B, FLT4, HOXA1, EGFLAM, LGALS9C, MAGEB6, RNF222, SULT4A1, LAMA1, EPHX2, GCNT7, ZNF20, CACNA1C, ELOVL7,
GAL3ST1, ARNT2, ETV7, NEURL2, SLC7A7, POU2F2, C5, UNC5A, BTBD16, LGR5, CCDC74B, GATA1, CCDC110, TCEA3, NPTXR, PAX6, ZFP3, EPHB2, NGFR, SPATA4, CXCL11, TTPA, PTP4A3, RIMBP3C, IGFBP1,
VASH1, VWF, OPRD1, VN1R1, TLR5, CEACAM22P, PCDHB3, COL3A1, SRRM3, F2RL3, F2R, FLNC, KCNJ2, ART5, GYG2, CACNB4, SULT1E1, HOXD13, C1QTNF2, EEPD1, WFIKKN1, COL15A1, ALX4, TUSC3, ATP1A3,
GPR68, ZDHHC8BP, FST, NXF3, CPA2, EN1, ZG16, HSP90AA6P, IGFL4, FAM171B, IGFN1, WNT8B, SERPINI1, GLIS3, TNS4, GALNTL6, PSORS1C2, ATL1, CPM, SPOCD1, KLF12, NPR3, SLX1B, REPS2, FNDC8,
NLRP1, RASL10A, CDH23, WNK4, DYSF, RASGEF1C, RAET1L, MYT1, STRC, PCDHGA12, TMED10P1, ANKRD30B, NR2E3, HEY2, ABCA8, TLR4, EOMES, RIMKLA, MAG, CACNG8, CHRM1, SLC3A1, SORBS2, PRKCH, CYFIP2,
DGCR5, PCDHB2, KCNH2, RASGRF1, GPC6, ARHGEF38, PHEX, EDAR, CSDC2, SNORD17, IQGAP2, ABCA13, UGT1A7, ANKRD1, CHRNA4, FN1, COXFA4L2, CACNA1G, PROM1, SYT13, PLEKHB1, ASIP, PLCL1, OLFML3, NKX2-3,
PRAM1, LUM, CACNA1B, FGF18, TGM4, NELL2, KLHDC1, TMEM183BP, EEF1DP3, WAS, GP6, KCNS2, AKAP19, CFHR2, SV2B, SHC3, ZFP92, CTSH, ZNF365, CIMIP2C, ACY3, ICA1, KLRG2, TMEM59L, DOCK2,
PNMA6A, MCOLN3, MAP1A, LRRC8C, IL32, THSD1, SRPX2, GCNT3, STAC2, HOXD10, AGTRAP, EBF4, RENBP, GUCY2D, SLC14A2, SACK1F, GPR45, DNMT3L, GARIN2, ZNF483, GOLT1A, NHLH2, PIWIL3, FOXD4L4, ARHGEF33,
SCRT1, PCDHGB3, UPK1A, RSPO3, SVOPL, KRT83, CCDC73, ELANE, CD302, SRL, LIPF, LCN2, PDZK1IP1, MOV10L1, KLF9, CDHR3, PALM2AKAP2, SYPL2, ZNF442, COL6A2, SEC14L5, KCNS3, LRRC38, IL2RG, EMILIN2,
C4BPA, NHS, BEST3, TRIM54, APOD, CDH19, AEBP1, DIRAS3, CACNB2, CABP4, ABCA1, SP6, RSPH1, FRK, LHX9, PTGS2, PCDHB12, ADORA1, ARHGAP31, YWHAH-AS1, SUSD5, DISC1, FOSB, ATP8B2, DPEP1,
COL17A1, HOXA3, HPCAL4, CNTFR, ARHGAP9, PACSIN1, LRRN4, LRRC17, RTBDN, RAB33A, DGKB, BMPR1B, RGL1, GDF7, HMGA2, CIMIP5, LGI4, KIF5A, ZNF890P, ZNF22-AS1, BATF2, KCNG2, PIPSL, TMEM89, SH3BGRL2,
ANGPT2, MMP11, BTN1A1, ACE2, MEGF11, PDE4B, IKZF2, WDR38, NHERF4, VTCN1, SULT1C2, COL5A2, GCNT1, EPAS1, STAT3, FSD1, SEMA5B, AMPD3, SAMD11, VWA5B2, F2RL1, BHLHE41, FAM89A, DCST2, YPEL1,
HOXD11, C1orf21, XKR9, FAM131C, DNAAF11, PIK3AP1, CPA4, SAMD9L, RNF182, CFH, USH2A, VAX2, SPATA1, THY1, ALPL, AKNAD1, SVOP, SFTPC, CALML6, ZNF843, PFN4, LAMP3, PRKCG, SLC2A12, SYTL2,
CARD11, LRRC7, ATRNL1, NEGR1, RNASE10, DENND2D, CRABP2, HNF4A, ZNF285, BIRC7, LRRC15, NYNRIN, B3GAT1, EFCAB5, CSF1R, PLCE1, PI3, IFI27, RNASEL, EHF, MMP13, B4GALNT1, HOXB9, MYO7B, TC2N,
CALCR, CD4, EPN3, PCDHGA2, FAM184A, CHRM3, SAA2, GPR87, ARHGAP24, CELF6, HTR3B, SLC16A12, IQUB, FRMPD2, KRT13, AZU1, CIROZ, TBC1D10C, PGBD5, KCNE1, OR51E1, CLDN5, SLIT1, NANOS3, H2AC7,
HSPA1A, C1QTNF9B, CDRT15, C2CD4D, TAS2R30, CXADRP3, EFNB3, ITGB7, ZNF382, RP1L1, CNGA1, HSP90AA4P, IDI2-AS1, ALOX5, SP140, C4orf36, FES, SPOCK3, TMEM98, CORO2B, RNF138P1, AP3B2, TNS1, ANK1, ADAMTS16,
PID1, PDE9A, TP73, GBP3, BRSK1, TMTC1, GLCE, DHRS2, ARHGAP42, PSORS1C1, HAP1, AIRE, ARMCX2, IL20RB, RHOV, FGFR2, STOX1, CDK5R2, GCA, NRTN, KPNA7, TMT1B, CEP15, PLAG1
